MAPKAPK2 knockdown 96h HA1E
Homo sapiens, Enrichr library L1000 Kinase and GPCR Perturbations

Set type: genes differentially expressed after knockdown, knockout, mutation or overexpression of the named gene
Resource: https://clue.io/

Up-regulated or higher (300):
A4GNT, ADAMTS6, ADAMTS7, ADCYAP1R1, ADRA1A, ANGEL1, ANKRD53, AP3B1, APC2, APOE, AQR, ARNT, ATG12, B4GALT7, BBS9, BORCS8, BRD7P3, BRINP2, BTRC, C1orf50, CACNA1I, CASP9, CCDC121, CCDC30, CCDC82,
CDK13, CERNA1, CFAP43, CHD2, CHD9, CHRNA4, CHRNG, CHST5, CLCN6, CMKLR1, CNGB1, CNOT2, CNOT4, CNTN2, CPLANE2, CPNE6, CRHR1, CRX, CRY2, CRYBB2P1, CT62, CYLC1, CYP2U1, CYP2W1, DCAF13,
DGCR5, DHODH, DIAPH3, DNAJA4, DNAJC16, DOCK1, DOCK5, DRICH1, EDA, EMC2, EPM2A, ERAP2, EXTL1, FBXL18, FBXO2, FN3K, FOXH1, FSTL4, GDAP2, GFM1, GIPR, GLG1, GNAO1, GP5, GP6,
GPER1, GPR176, GPR32, GRIK4, GRM6, HAP1, HCG4B, HCN2, HCN4, HDLBP, HERC2P3, HEXA, HEYL, HIF3A, HMG20A, HNF4A, HSD17B14, HSF4, HTR7, HTR7P1, HUNK, HYAL3, IFNA2, INPP4A, IQSEC2,
ITGB3, KCTD17, KIAA1549L, KIAA1661, KIF17, KIF25-AS1, KLF17P1, KLHL20, KRT38, KTN1, L3MBTL1, LAMA1, LFNG, LHX5, LIN37, LINC01558, LINC02249, LNPEP, LOC100130354, LOC100130741, LOC100506571, LOC145678, LOC399904, LOC440792, LOC79999,
LZTS1, MAGEB3, MAL, MAML3, MAP1A, MAP3K3, MC2R, MCFD2, MFAP3L, MINDY2, MMP26, MON2, MPIG6B, MPPED1, MROH9, MTF1, MTMR8, MTOR, MYO5A, MYO7B, NEU2, NEUROG3, NOS1, NOVA2, NPHP4,
NPRL2, NPY4R, NR3C1, NR5A1, NSUN7, NTN3, NTRK3, NYX, ONECUT2, OPN1SW, OR1E1, OR3A2, OR3A3, OR7A10, OR7A17, OTOF, PAFAH2, PDE7B, PDPK1, PDX1, PDZD7, PFKFB4, PHLPP2, PLA2R1, PLCB3,
PLEKHA8P1, PLEKHG3, POFUT2, POLH, POM121L2, POU3F1, POU4F2, PPEF1, PPP1R10, PRAMEF12, PRDM11, PROP1, PROZ, PTGDR2, PTGER1, PTPRJ, QPCTL, QTRT1, RAB2A, RAB40A, RAB40B, RAP2B, RARS2, RASAL2, RASL10A,
RAVER2, RGS6, RING1, RNF40, RNF8, ROBO4, RPGRIP1L, RPL37, RPL7, RPS19, RPS28, RPUSD2, RRS1, RUBCN, S1PR2, SART3, SCN10A, SCN2B, SCN9A, SCNM1, SDC3, SEC24D, SEC63, SEL1L, SEMA4F,
SETDB1, SIRT4, SLC12A4, SLC1A2, SLC22A13, SLC22A17, SLC25A42, SLC2A4, SLC35E1, SLC38A3, SLC38A7, SLC66A3, SLC6A13, SLC6A2, SLC7A10, SLC9A7, SLCO1A2, SLITRK2, SNTG2, SPACA1, SPICE1, SSTR1, SSTR3, ST6GALNAC2, STAM2,
STK38, TAOK3, TAS2R14, TAS2R16, TBC1D8B, TBX4, TCF25, TCP11L1, TEC, TEX15, TEX41, THRA, TIAM2, TLL2, TMEM144, TMEM39A, TMEM63A, TMEM8B, TNR, TRAF6, TRAPPC6A, TRIM62, TRIP11, TRPM1, TSKS,
TUBGCP5, UBE2J1, UBR5, UFL1, USP53, VAV2, VPS13B, WNT2B, WNT6, WNT7A, WRNIP1, XCR1, XIST, XRCC4, ZBTB6, ZFR2, ZFTRAF1, ZNF174, ZNF3, ZNF304, ZNF41, ZNF500, ZNF550, ZNF613, ZNF696

Down-regulated or lower (300):
ABCB8, ABT1, ACADS, ACTB, ACTG1, ACTL6B, ADAM15, ADAM20, ADGRE3, ALG12, ALX3, ANGPT4, ANK1, ANKMY1, ANKRD34C, ART4, ASMT, ATAD3A, ATF6B, ATN1, ATP2B3, ATP6V0A2, AUNIP, AZGP1P1, B4GALT6,
BAK1, BAZ1B, BIRC5, BLVRA, BMX, BRD1, C19orf73, CA5BP1, CAB39, CACNA1S, CACNB1, CACNG1, CAMKK2, CAMSAP1, CAPN10, CASR, CCDC57, CCDC85B, CCDC87, CCHCR1, CCNA2, CCNB1, CDC20, CDC25A, CDC45,
CDK1, CDK16, CDKL2, CDKN2A, CDKN3, CDT1, CENPM, CEP135, CFAP46, CGGBP1, CHAF1A, CHAF1B, CHRNA2, CLK2, CNGB3, CNOT9, CNR2, COL4A3, COX10, CPSF6, CSDC2, CSRP1, CYTH2, DCAF15, DGCR8,
DHX30, DNAI2, DNM2, DNPEP, DPF3, DR1, DRC4, DTNB, DUS2, DYRK1A, E2F1, ELK4, EMILIN2, EPS15L1, ERCC4, ESS2, EXO1, EXOSC9, EYA4, F12, FAABTP, FANCA, FASTKD2, FGF6, FLJ21369,
FSTL1, FZR1, GABPB1, GATD3, GJB4, GLB1L2, GLRX3, GNG13, GPBP1L1, GPR137, GPR50, GRIP2, GRK2, GSTT4, GTSE1, GUCA1B, HAUS5, HJURP, HMBS, HR, HRK, HTT, IFNA6, IGHG1, INPP5E,
INTS7, JAK2, KANSL3, KAT8, KCNA2, KLF12, KRI1, KRT33A, KRT33B, LARP4B, LETM1, LIMD1, LIMK1, LMTK2, LPAL2, LRRC37BP1, LSM14B, LYZL6, MAP2K2, MAP7D3, MAPKAPK2, MAST1, MBD3, MBL1P, MCM10,
MCM5, MCRS1, MED16, MEGF6, METTL5, MLH1, MRPL44, MSH6, MTHFR, MTNR1B, MVK, MYCNOS, MYEF2, MYO15A, MYT1, MZF1, NAGLU, NCAPH, NCAPH2, NDUFA9, NECAB3, NF2, NOCT, NOL12, NPY6RP,
NUP188, NUP214, NUP85, NUSAP1, OAZ1, OGFOD2, ONECUT1, OR10C1, OR2S2, OSM, PAM16, PCGF1, PCNX2, PHF2, PIDD1, PIK3C3, PKD2L2, PKMYT1, PLA2G2F, PLA2G3, PLAC4, PLCB2, PLK4, PML, POLR3F,
POPDC2, PRAMEF11, PRKY, PRODH2, PSMC3IP, PSMD9, PYGL, PYGO1, QTGAL, RAB28, RAB31, RAB40C, RABEP2, RAD51, RBM34, RCE1, RCVRN, RDH8, RFC2, RGS11, RHBDD3, RHO, RNASEH2A, RNPEP, RPL27,
RPL9, RPS15A, RPS24, RPS27, RPSA, RRM1, RRP1B, RRP8, RUNX1, S1PR4, SAMD4A, SBF1, SCLY, SCNN1G, SCTR, SERPINA3, SFI1, SGCA, SIPA1L3, SIRT6, SLC13A4, SLC4A1AP, SLC5A7, SLC66A1, SLC6A6,
SLC7A8, SMAD4, SMARCB1, SNRNP27, SNX29, SQSTM1, ST8SIA2, STK11, STUM, SUMO4, TAFAZZIN, TAS2R7, TBC1D22A, TBX6, TCF3, TEX28, TIMELESS, TK1, TMCO1, TOP3B, TRABD, TRAFD1, TRAK1, TRIP4, TTC21B,
TTC22, TTLL12, TTTY2, TUBB6, TUBGCP3, TXNDC9, TXNRD2, U2AF2, UBC, UBE2D3, UBTD1, UCN, UCP3, UPF3A, UROS, USP21, VPS4A, WDR4, WDR62, WDR76, YJU2, YTHDC2, ZCWPW1, ZNF747, ZSCAN12
